Organism: Homo sapiens
Source: Harmonizome dataset NIBR DRUG-seq U2OS MoA Box Gene Expression Profiles
Set type: drug perturbation
Association: gene-drug perturbation associations by differential expression of gene following drug perturbation
Measurement: gene expression by RNA-seq

Increased expression (408):
MT2A, ATP6V0B, CDC20, TIMP1, TGM2, HRNR, UPP1, SDC4, CD63, KRT18, FAU, PFN1, ARPC4-TTLL3, SMAGP, MT1E, SSR3, RPS15, UBA52, TUBB4B, SSR4, RPL28, TIMM13, HMGA1, GSTO1, PTTG1,
GSTP1, NNMT, TMSB10, LSM7, PSMB3, RPL37, NME1, TM4SF1, KISS1, RANGAP1, RNF181, RHOC, UBB, RPL35, MAFF, IRAK1, ETV4, ITGB5, TMBIM6, SPHK1, RPS2, RPL19, PLAUR, RNF145, AVPI1,
SLC3A2, RPS19BP1, KIFC3, PLEC, MAPKAPK3, TUBA1B, PPP1R14B, COX6B1, IMP4, RPL15, RHOF, GUK1, ID3, IFITM3, RPSA, ZNF593, LINC02762, RPLP2, INSL4, CCNB1, RPL8, CCL3, MRPL13, SNRPD2, SPNS1,
SERF2, ARPC1B, MT1H, TXNL4A, PHC2, PFDN5, RPS9, FOSB, PUF60, S100A9, COX6A1, AUP1, MRPL41, APRT, COX5B, ZNRD2, ELOB, NDUFA13, CSNK2B, RPL18A, KCNN4, FOSL1, AURKAIP1, NDUFB9, RPS10,
HSPA8, MZT2B, EIF3G, OCIAD2, MDH2, MAP2K3, VGF, ARFGAP1, MRPL52, GGT1, GADD45GIP1, TMEM147, TROAP, LTBR, COX4I1, PSMG3, PSMB1, SERTAD1, C11orf24, NOP16, RNASE1, ITGA3, EEF1AKMT4, SH3BGRL3, YIF1A,
B4GALT2, TMED3, MFSD2B, CLMB, FGF1, NHP2, PXDN, BIRC5, NR4A3, RANBP1, C19orf33, SYNGR2, CUEDC1, CD44, MYEOV, EIF6, BLOC1S1, AGTRAP, UROD, PHLDA2, LAMTOR1, TMEM258, EIF3K, TIMM10, RPS19,
MRTO4, SLC66A2, CHPF, POLR2L, UBTD1, CISD3, ERCC1, SLC25A39, CIAO2B, EFHD2, RPLP1, PSMB7, PIMREG, MCRIP1, YWHAB, PSMG4, PRELID1, EIF4EBP1, MRPL55, PDRG1, TPD52L2, ALG3, RPL29, OAZ1, CSRP1,
ADRM1, LGALS1, PSME2, NDUFB8, PLPP2, MT1X, ZYX, DLGAP4, C11orf86, NDUFS6, IPO4, ATP5MF, MAD2L2, RACK1, EMC6, CLIC1, CTTN, EMILIN2, UBE2S, PSMB6, DVL1, ATG101, GRAMD1B, TUBA3C, TMEM208,
PSMA7, S100A6, LDHA, NUDC, NANS, LIMK2, SLC52A2, MRPL51, CD59, CCDC85B, SLC7A5, PSMB4, LRRC75A, ETV5, RNF26, PLAU, LETM2, CCT5, NDUFB7, ITM2C, NME1-NME2, C19orf53, HGS, MAPKAPK2, PTRH2,
MRPS2, QSOX1, MRPS26, LY6E, A2M, RPS10-NUDT3, SAA2, DYNLL2, PDLIM4, ORMDL2, MYL2, CHLSN, LBHD1, S100A11, TRIB3, TMEM171, EXOSC4, CST3, NDUFA11, RPP21, SSR2, IFRD2, CTPS1, NDUFB11, EXTL3,
POLR2G, IMPDH2, WDR74, TOMM40, ICAM3, GPSM1, ETHE1, CHMP2A, RPL4, RRP9, ITPA, SYTL3, MRPS34, CCNI, BAK1, RUVBL2, NDUFS7, PPP1R15A, PYCR1, SCYL1, OSBP2, KIF2C, SURF2, DDA1, POLR1D,
DUS1L, PPM1F, EPHA2, RPL38, ATF4, AIMP2, RPS5, PLOD3, SHC1, NME2, RPLP0, KRT15, NTMT1, ESM1, PLK1, PPY, B4GALT3, TOMM5, CYSTM1, RBM14-RBM4, PRDX5, NELFB, DCXR, EIF4A1, ETNK2,
PFDN2, RBM42, PIM3, NOP2, GIT1, FXYD5, MFAP5, PTGES3L-AARSD1, MRPL15, MRPL12, POLR3H, WWC1, NIBAN2, VSTM1, TADA3, DDX41, CANT1, LSM10, CUTA, CIB1, FDPS, NPM3, DNAJC12, TUBA1A, KCNJ3,
ATP5MC2, AREG, PHB2, PSMC2, RPL31, TNFAIP3, CSNK1E, VASP, TSPO, EIF1, CDK2AP2, BCL2L1, SNRPC, RAC2, ZNHIT1, MIIP, RELB, GAS2L1, GATAD2A, WDR54, TMEM201, USP36, QTGAL, FAHD2B, ARMC6,
MMP9, NR4A1, FASTKD4, RRAD, CKS2, NOSIP, TAF10, SEC61A1, NDUFAF3, FAM174C, FBL, RPL41, COPE, PSMB2, LAMTOR2, BCS1L, TMEM205, TMEM160, MYL12A, DDX49, TPX2, XPO7, SLAMF9, SH3GL1, TMBIM1,
RNASEK, PLEKHG5, SLC35C1, RPL23, JOSD1, NEDD4L, EXOSC5, MCRIP2, POLR2J, RPL36, POLR2F, TRAF4, DYNLL1, CATSPER1, UBALD2, LEPROTL1, KLF16, GTPBP6, TEAD4, RBMS2, IDH3G, TRPM2, MGAT5, C8orf33, GAPDH,
EXOSC7, EDF1, CDC42EP1, UXT, GDF15, SCAMP3, MZT2A, SDHAF1

Decreased expression (245):
DHRS2, CPA4, EDN2, TPM1, UBE2C, MAGED1, JUND, HSPA1A, PLCXD1, RRM2, SCD, CLPTM1L, TRIR, LOXL4, MCM3, PDLIM1, PMEPA1, CLDN4, GABARAP, GINS2, TOP2A, INHBA, COL1A1, BEX3, MUSK,
CALM2, PCLAF, ADGRG1, GADD45B, LMCD1, SLC29A1, P4HA2, STAU1, PTMA, UCP2, HSD17B4, EEF1A2, JPT1, MTA3, ZWINT, TMSB4X, ANXA8L1, RUSC1, FEN1, SLC38A2, MTHFD2, MYH9, REXO2, KPNB1, TMEM37,
MAP1B, TGFBI, TRIM16, GALNT17, MCM6, KPNA2, VPS72, WNT11, IER5, TPGS2, SERPINE1, AP1M2, DDB2, TCF19, CNN1, AKIP1, CBX4, FHL2, CDC42BPA, KRT80, PFDN1, UBL4A, TLN1, SYNPO, SOX4,
HNRNPDL, PCLO, CLU, HRCT1, KIAA1671, SSC4D, GSTM4, MCM7, ANXA10, ARL4C, STMN1, SNAPC1, MAB21L4, CRIP2, FAM111A, ELAVL1, FSTL1, FOXS1, TUBB, KRT75, PPM1D, GATAD2B, SMARCA4, ACKR3, PALLD,
EDIL3, PGM1, HNRNPD, SPARC, APLP1, ARL6IP1, TGFB2, TP53I11, HDLBP, ERG28, BMP4, EHD2, NSMCE3, CBX5, WDR82, GLIPR2, SLC25A1, GSN, CDC6, E2F1, IDH2, LAMA5, SUMO2, ARID1A, APEX2,
RHOBTB3, NDN, N4BP1, NEURL1B, ARHGEF40, UBXN2A, YWHAQ, CALB2, ACO1, MAGED4B, SNIP1, MYL6, TNNT2, BMP5, KHDRBS1, EEF1A1, MCAM, ZNF580, PMM1, LMBR1, CXCL14, TPT1, TNRC6B, AMIGO2, MAGEA8,
KANK2, HBP1, DPYSL3, CFH, RBM3, HES6, PINK1, SERPINH1, PLCE1, HTATIP2, APLP2, PTPN9, C1QTNF2, SMAD6, SNRNP200, COL16A1, TCP11L1, DNAJB1, MELK, ZFYVE26, STRA6, PACSIN3, TFDP1, PAPSS1, FANCG,
MSMO1, CYB5A, CS, IMPA2, ENO2, HUWE1, WFS1, ANP32E, CSE1L, RBM5, POLR1A, EPB41L3, CDC42EP3, LPCAT3, NES, C19orf81, PDXK, PRAME, ACAA2, TTC9C, ARL3, ZMPSTE24, RAB43, GAMT, NRM,
IMMP2L, ADNP, MTHFD1, CENPM, AACS, SYT12, ZXDB, SALL2, CALD1, NAP1L1, KLHL13, DHX40, GABRB3, TIMP3, SMG1, POLR2B, ANP32B, SEPTIN3, PSPC1, HAPLN1, DYSF, LRRC37B, CEP250, PHGDH, XPO1,
NREP, NEFL, NFIX, HNRNPA0, DNMT1, TK1, IGFBP5, JUN, SEC14L1, CDK5RAP2, VPS25, KTN1, CSDC2, LPIN1, NIPSNAP3A, TMEM98, RGMA, BBX, MARCKSL1, SMIM29

Set: AD-58-PW17_1uM
Dose=1uM, Epothilone B, Apoptosis Inducers;Microtubule-Stabilizing Agents;Antimitotic Drugs targeting TUBB (Novartis, 448013)
Link: https://pubchem.ncbi.nlm.nih.gov/compound/448013
